# Systematically Dysfunctional Intergenic Psychosis GSE78936 2

Organism: Homo sapiens
Source: Enrichr library RNAseq Automatic GEO Signatures Human
Set type: genes differentially expressed between conditions of a GEO RNA-seq study

Up-regulated or higher (250):
ABHD15, AC013461.1, ACSF2, ADAM12, AK9, ALDH6A1, ALDH7A1, ANGPTL4, ANKHD1, ANKRD18A, ANKRD36B, ANKRD36C, ANKRD49, ANP32B, ANP32E, ARID2, ARL13B, ASAP3, ASB3, BAZ1A, BAZ2B, BBX, BCAS1, BEST3, BPTF,
BRCA1, BRD10, CCAR1, CCDC102B, CCDC112, CCDC144A, CCDC148, CCDC158, CCDC171, CCDC191, CCDC90B, CDKL3, CEP152, CEP350, CEP78, CERKL, CFAP70, CHD2, CHD6, CHDH, CHST6, CLN5, CMTM3, CNTNAP3B, CRB1,
CSPP1, CWF19L2, CYP3A5, DAAM1, DDX18, DDX46, DHX29, DIP2C-AS1, DNAAF4, DOCK7, DPF3, DRC11, DUXAP9, DYNC1I2, DYNC2I1, DYRK4, EFHC1, EIF5B, EMX2, ENAH, ERCC5, ESF1, FAM177A1, FAM228B, FCF1,
FER, GAN, GNL2, GSTT1, GXYLT1, H2AJ, HADHA, HEBP2, HMGN5, HOOK3, ICE2, ITSN2, KATNAL2, KCNN3, KDM5A, KIF5B, KMT2E, KPNA5, KRCC1, KRR1, KRT26, KTN1, L3HYPDH, LARP7, LGALS3,
LPIN1, LRIF1, LRMDA, LRRCC1, LRRFIP1P1, LUC7L3, MAN1A2, MAP4K4, MCMDC2, MED28, METTL8, MEX3A, MGA, MLH3, MNS1, MOSPD2, MRE11, MT-ND6, MT1E, MT1G, MT1X, MT2A, MYL3, MYO6, N4BP2L2,
NAA15, NBPF12, NBPF14, NCOR1, NEK1, NFIA, NIPBL, NKAIN4, NKTR, NOL8, NOP58, NPHP3, NSRP1, PBLD, PCDH15, PCDHB11, PDE11A, PDK4, PEAK1, PGM5P2, PHF14, PLEKHH2, PNISR, PNN, POLR3G,
PPIG, PRPF38B, PRPF40A, PRRC2C, PURA, RAB31, RBBP6, RBMS3, RBP1, RBPJ, RDX, RFLNB, RHOBTB3, RHOC, RNPC3, ROCK1, RP11-213G2.3, RP11-536C10.3, RP11-673C5.1, RP11-848P1.9, RPL13, RPL36A, RPLP1, RPS3, RPS4X,
RPS6, RSF1, SAR1B, SCAPER, SCRG1, SEPTIN7P2, SIRAL2, SLC26A2, SMAD2, SMARCC1, SNHG32, SOD2, SOX2, SP1, SREK1, SRSF11, STAG2, STAP2, STK3, SUV39H2, SYF2, SYNJ2BP, TCEANC2, TDRD3, TEFM,
TGFB3, THAP6, THOC2, TICAM2, TLR10, TMEM170A, TMOD3, TOPORS, TRAF3IP2, TRIM13, TSPAN10, TSPAN6, TUBD1, UBAP2, UBXN4, UPF2, UPF3B, USP8, VIRMA, WAPL, ZBTB20, ZBTB44, ZC3H13, ZC3H6, ZEB1,
ZFC3H1, ZFP37, ZNF114, ZNF234, ZNF266, ZNF292, ZNF326, ZNF347, ZNF395, ZNF432, ZNF451, ZNF471, ZNF483, ZNF502, ZNF525, ZNF566, ZNF605, ZNF616, ZNF621, ZNF624, ZNF652, ZNF808, ZNF969P, ZNHIT6, ZSCAN32

Down-regulated or lower (250):
PCDHAC1 FARSA TMEFF2 PCBP1 FAM131A TMEM121B NGEF FLOT2 ELMOD1 ANKRD34A ADAM11 CLSTN3 GOT1 SST MADD SNRPN FBXL2 NCR3LG1 TUBG1 MOAP1 EGR1 BDNF GGA3 RERGL IARS1
SCN8A DCLK1 NDRG4 PRMT8 SPRN CCDC184 ANXA6 PSMC4 PGAM1 STRIP1 ADARB1 SURF4 CMTR1 CDS2 ENO2 SLC6A17 MICAL2 NSMCE3 PITPNA AMPH SLC60A1 RTN3 PKM ABCC5 RTL6
ARPC1A NDEL1 CHRNB2 DOCK3 SAE1 RELL2 GLT1D1 CALHM2 MAGED1 CENPS-CORT UBE2V1 RPH3A MYADML2 RFPL3S ATP6AP1 HSPA8 PI4K2A RETREG2 IMMT POM121C AARS1 TUBB2A TBC1D25 RFTN1 LRRN2
SYNGR3 ELMO1 RAB15 PNMA1 CRMP1 PSME3 RASGRF1 OTUB2 CDK5R1 ARF3 KCNK1 VPS26B CHGB MEF2D WARS1 SIAH2 HSPA12A APMAP SEZ6 SLC30A3 R3HDM2 PIP4K2C NOMO1 RNASEK OSBPL3
NPIPB15 SYNGR1 SRPRA PSAP ATP2B2 THY1 CDK5R2 CLSTN1 PI4KA HSP90AB1 CRYM APBB1 SEMA5B USP5 PPP5C B4GALNT1 P2RX5 GBA1LP PLBD2 COPG1 EFR3B UCHL1 GJD2 CYP26B1 CHP1
WNT10B TSPYL1 ACAD9 PHF24 UBE2E3 ARHGAP44 PABPC1L2B MCHR1 CALM3 SLC35A2 LRRC4 CITED2 SLC20A1 PPME1 ARL4D RAB3A VIPR1 SEMA4F ALAS1 QRICH1 CHST2 AGPAT1 TUBA4A CORT FNDC9
DUSP4 CACNA2D3 CNTNAP1 UBE2Z GRAMD1B BMERB1 DUSP7 DLG3 MARCHF4 DIRAS2 RUSC1 TMEM178A CKMT1A RRAGA NOMO2 RBFOX2 GPRASP1 RAB35 OCA2 UBE2QL1 CYB561D1 STX1A AP2M1 ETV5 AMER1
NRSN1 GABBR2 ATP2A2 PITHD1 BRINP1 SMAP2 PAK1 SLC25A4 CX3CL1 MPPED1 PFKM SEC61A2 COPS7A PGBD5 WSB2 TUBGCP2 SLC29A1 NR4A2 RTN1 NPTX2 RNF187 NAB2 NDRG3 NDUFA10 PDHA1
SLC25A44 CS YPEL4 DUSP14 HK1 KLC1 NSG2 ACOT7 SYT11 PTPN5 QTGAL DLGAP2 MAPRE3 ADGRA1 EGR4 ATP1A1 LRRC73 EHD3 LBH CCNA1 PTPRN DTD1 NR4A1 MDH2 LRTM2
ETS2 ZNF584 NPTN UXS1 RAP1GAP2 GLS2 DUSP6 ATG16L1 OTUD5 SCAMP5 RCAN2 LGMN PNOC APP LINGO1 HPCA GBA1 STXBP1 ATP6V0D1 UBL4A RTN4RL1 CACNG3 LARGE1 PTDSS1 CACNB1

Study: GSE78936
